Organism: Homo sapiens
Source: Enrichr library LINCS L1000 Chem Pert
Set type: genes differentially expressed after treatment with a drug or compound
Resource: https://clue.io/

Up-regulated or higher (125):
AASS, ABCC5, ACAA2, ACVR1B, ADGRG1, ANKRD12, APOF, ARHGEF4, ARID4B, ASB4, ASMTL, ATN1, BICD2, CACYBP, CAD, CAPRIN1, CCDC30, CCNB2, CD4, CDC42EP1, CDC42EP4, CIB2, CLCNKB, COL4A3, COMMD8,
CPD, CTSE, CYP2R1, DBP, DEFB1, DICER1, DNMT1, DPF2, DTNA, ECPAS, EPS8, GBE1, GCAT, GFUS, GTPBP8, HACL2, HMGA2, HOMER2, IFNA14, IGF1R, IGFALS, IL15, IL16, IL6ST, IMPG1,
INF2, INPP5B, IPO9, IQSEC3, ITGB1BP1, ITGBL1, JPT2, KAT7, KAZN, KCNK15, KDM4A, KHDRBS3, KRT31, LAP3, LGR4, MACF1, MDN1, MEAK7, MMP2, MOG, MVB12B, NASP, NCK1, NFKBIB, NPEPL1,
NPHS1, NPR1, NPRL3, NR4A1, NR4A2, NRG1, NRXN2, NUDT9, OAT, OR10J1, P2RY13, P2RY2, PDE4DIP, PDK3, PDLIM4, PIGH, PMS2P5, PPFIBP2, PPIA, PPP6R1, PRDM2, PRKCH, PRKX, PRLH, PRNP,
PRR16, PRY, PSG3, PSORS1C2, PTMA, REEP4, RNF167, SFRP1, SIGLEC8, SOS2, SPICE1, STK38, SYNRG, TAFAZZIN, TAPBPL, TAX1BP1, TBX10, TCTN1, TEX10, TFCP2, TFEB, TIMP3, TM6SF1, UGDH, ZNF646

Down-regulated or lower (73):
PSMC6, TMEM259, SMC3, DFFB, ID2, YJU2, BCAT1, OPLAH, CENPS, ATXN7L1, BEX4, FAM163A, BTC, ARHGAP35, CASP10, COL8A1, PVRIG, AFF1, ADD3, ESS2, GPR161, QTGAL, ELK1, SDHAF3, ATG3,
DPYD, DNAJC4, SEC61A2, GARRE1, ZSWIM1, EXT2, ARL2BP, ETV6, NEDD4L, HNRNPL, ETHE1, BAD, LINC00574, RRP8, CPNE6, CPNE3, CEP83, ESRP2, PRKACA, ABCF3, CXCR3, SLC35F6, GOLGB1, CACNB1, NALF2,
BBX, CASP2, PUM2, IGFBP1, CACNA1A, ZSCAN18, PTGS1, PLXND1, HHEX, SNTB2, SPP1, ASMT, RETREG2, IGL, PLEKHJ1, B9D2, ZSCAN5A, BABAM2, C19orf53, DHRS2, EFCAB14, CD86, ZSCAN2

Gene list: CPC003 VCAP 24H-gamma-linolenic acid (18:3 n-6)-10.0
